Set: Paclitaxel_CHP-212
Species: Homo sapiens
Database: Harmonizome dataset Tahoe Therapeutics Tahoe 100M Perturbation Atlas
Description: Paclitaxel perturbation in CHP-212 cell line (Tahoe Therapeutics)
Set type: drug perturbation
Association: gene-drug perturbation associations by differential expression of gene following drug perturbation
Measurement: gene expression by RNA-seq

Increased expression (100):
RNF213, VCL, ZSWIM6, RIGI, SLIT2, STAT1, INTS6, DNAH14, PDE3A, PSD3, BCAS3, IGFBP3, FMN1, ZNF638, THSD4, RAD51B, LPP, GOLGB1, FNDC3A, PPP1R13B, HNRNPC, POTEF, MAPK10, PBX1, SMARCC1,
ENAH, MYCN, LINGO2, SENP6, ZNF609, TPST1, PTPRD, BRD2, GLCCI1, TLE4, VMP1, MAGI2, SKIL, SVIL, PCBP2, ANKIB1, TRIP12, ZNF644, MED13, KCNIP4, STK38L, DDX60L, KCNT2, RABGEF1, PARP14,
DLG1, MX1, RALGAPA1, AUTS2, RAP1B, HIVEP2, TIMP2, ARIH1, TNS3, FER, SP100, GRK5, BCL2L13, SOX4, TNRC6C, MX2, ARID1B, PMP22, MEIS2, PNPT1, KDM5A, CACNA2D1, SETX, TAB2, NR4A3,
CADM2, TRPS1, IFIT2, TUBB, USP15, TPM1, DIAPH2, EPC2, RAB7A, AKT3, RPL31, WAC, TBX2, RPL11, IFI44L, CDK12, DGKH, ARID5B, MCL1, MYCBP2, BAZ1A, PLCB4, TENM1, NEDD4L, ADAR

Decreased expression (100):
GAPDH, DDX1, IGF2, LSAMP, PTMA, MAP1B, SOS1, HSP90B1, NRG1, GULP1, VIM, COL3A1, AKAP12, TOP2A, REV3L, TRIO, WDR45B, UBR5, FAM13A, CDH10, HSPA5, HSPD1, TCF7L2, RPL19, FNBP1,
COL1A1, RBPJ, NFE2L2, RPL38, HMGB2, DDX17, HELZ, GNAS, LMNA, ACTG1, NUCKS1, H3-3B, COL4A2, KLHL13, PHF3, ZNF292, LMAN1, NAMPT, KDM3A, HILPDA, TRIB2, MEF2A, SEPTIN7, HIF1A, NALF1,
SYT1, HAND2, TIPARP, IER3, AOPEP, EIF1, COL4A5, RAB30, GDF15, HDLBP, CD36, B2M, GLG1, SF3B2, RPLP1, CDC27, PFKFB4, NME2, DDIT4, PRPF40A, LOC112694756, SON, RPL34, SPAG9, EPAS1,
MON2, VGF, PABPC1, TENT5A, DNMBP, KLF6, IGFBP4, IGF1R, RPL23, P4HA1, CCDC47, KIF26A, ANKHD1, LGALS1, RLF, ARL6IP1, EXT1, ILF3, BPTF, EIF3H, RPL12, KMT2E, P4HA2, COL4A6, SCAF11
